# Larotrectinib sulfate_BT-474

Organism: Homo sapiens
Source: Harmonizome dataset Tahoe Therapeutics Tahoe 100M Perturbation Atlas
Set type: drug perturbation
Association: gene-drug perturbation associations by differential expression of gene following drug perturbation
Measurement: gene expression by RNA-seq

Larotrectinib sulfate perturbation in BT-474 cell line (Tahoe Therapeutics)

Increased expression (100):
- ZMYND8 (zinc finger MYND-type containing 8)
- MYH9 (myosin heavy chain 9)
- FBXL20 (F-box and leucine rich repeat protein 20)
- ABCC3 (ATP binding cassette subfamily C member 3)
- VMP1 (vacuole membrane protein 1)
- GPRC5A (G protein-coupled receptor class C group 5 member A)
- THSD4 (thrombospondin type 1 domain containing 4)
- LIMCH1 (LIM and calponin homology domains 1)
- ITGA2 (integrin subunit alpha 2)
- APP (amyloid beta precursor protein)
- CEP250 (centrosomal protein 250)
- MLLT6 (MLLT6, PHD finger containing)
- LPP (LIM domain containing preferred translocation partner in lipoma)
- TRIO (trio Rho guanine nucleotide exchange factor)
- CTNND1 (catenin delta 1)
- SRCIN1 (SRC kinase signaling inhibitor 1)
- LUC7L3 (LUC7 like 3 pre-mRNA splicing factor)
- SMAD3 (SMAD family member 3)
- AGAP1 (ArfGAP with GTPase domain, ankyrin repeat and PH domain 1)
- DSPP (dentin sialophosphoprotein)
- ANKRD12 (ankyrin repeat domain 12)
- FBXO32 (F-box protein 32)
- HNRNPU (heterogeneous nuclear ribonucleoprotein U)
- SERPINA3 (serpin family A member 3)
- ANKRD36C (ankyrin repeat domain 36C)
- RNF19A (ring finger protein 19A, RBR E3 ubiquitin protein ligase)
- SMYD3 (SET and MYND domain containing 3)
- HNRNPA2B1 (heterogeneous nuclear ribonucleoprotein A2/B1)
- NDRG1 (N-myc downstream regulated 1)
- NAMPT (nicotinamide phosphoribosyltransferase)
- ZFAND3 (zinc finger AN1-type containing 3)
- PMEPA1 (prostate transmembrane protein, androgen induced 1)
- PABPC1 (poly(A) binding protein cytoplasmic 1)
- PLEC (plectin)
- MSI2 (musashi RNA binding protein 2)
- ESYT2 (extended synaptotagmin 2)
- KTN1 (kinectin 1)
- MACF1 (microtubule actin crosslinking factor 1)
- KIAA1217 (KIAA1217)
- MT2A (metallothionein 2A)
- P4HA1 (prolyl 4-hydroxylase subunit alpha 1)
- VEGFA (vascular endothelial growth factor A)
- PRRC2C (proline rich coiled-coil 2C)
- APLP2 (amyloid beta precursor like protein 2)
- MLPH (melanophilin)
- ZHX2 (zinc fingers and homeoboxes 2)
- ATXN1 (ataxin 1)
- MYO10 (myosin X)
- SEPTIN9 (septin 9)
- EXT1 (exostosin glycosyltransferase 1)
- JAK1 (Janus kinase 1)
- STAT1 (signal transducer and activator of transcription 1)
- TPD52 (tumor protein D52)
- PAWR (pro-apoptotic WT1 regulator)
- NCOA3 (nuclear receptor coactivator 3)
- YBX3 (Y-box binding protein 3)
- KDM7A (lysine demethylase 7A)
- ITGB6 (integrin subunit beta 6)
- BAIAP2L1 (BAR/IMD domain containing adaptor protein 2 like 1)
- ASCC3 (activating signal cointegrator 1 complex subunit 3)
- NEDD4L (NEDD4 like E3 ubiquitin protein ligase)
- RICTOR (RPTOR independent companion of MTOR complex 2)
- SHB (SH2 domain containing adaptor protein B)
- SAMD12 (sterile alpha motif domain containing 12)
- PPP6R3 (protein phosphatase 6 regulatory subunit 3)
- ABTB2 (ankyrin repeat and BTB domain containing 2)
- NRIP1 (nuclear receptor interacting protein 1)
- SBF2 (SET binding factor 2)
- ITGA3 (integrin subunit alpha 3)
- DGKD (diacylglycerol kinase delta)
- SET (SET nuclear proto-oncogene)
- YPEL2 (yippee like 2)
- GRB7 (growth factor receptor bound protein 7)
- HSPA8 (heat shock protein family A (Hsp70) member 8)
- HUWE1 (HECT, UBA and WWE domain containing E3 ubiquitin protein ligase 1)
- MCL1 (MCL1 apoptosis regulator, BCL2 family member)
- PARP14 (poly(ADP-ribose) polymerase family member 14)
- AFF1 (ALF transcription elongation factor 1)
- EGFR (epidermal growth factor receptor)
- PPP1R15A (protein phosphatase 1 regulatory subunit 15A)
- DYNC1H1 (dynein cytoplasmic 1 heavy chain 1)
- KLHL24 (kelch like family member 24)
- KIF1A (kinesin family member 1A)
- FOXO3 (forkhead box O3)
- NIPBL (NIPBL cohesin loading factor)
- DHRS3 (dehydrogenase/reductase 3)
- PHLDB2 (pleckstrin homology like domain family B member 2)
- CEMIP (cell migration inducing hyaluronidase 1)
- RB1CC1 (RB1 inducible coiled-coil 1)
- MYO6 (myosin VI)
- KMT2C (lysine methyltransferase 2C)
- SOS2 (SOS Ras/Rho guanine nucleotide exchange factor 2)
- DOCK5 (dedicator of cytokinesis 5)
- PACSIN2 (protein kinase C and casein kinase substrate in neurons 2)
- UBR5 (ubiquitin protein ligase E3 component n-recognin 5)
- SLC22A23 (solute carrier family 22 member 23)
- BCAS3 (BCAS3 microtubule associated cell migration factor)
- ACTN1 (actinin alpha 1)
- HNRNPA1 (heterogeneous nuclear ribonucleoprotein A1)
- SPTAN1 (spectrin alpha, non-erythrocytic 1)

Decreased expression (100):
HMGCS1, GAPDH, ACSS2, RPL23, HSP90AA1, SCD, CATSPERB, ACACA, ASPH, YWHAB, FASN, FTH1, TRPS1, RPL35A, CCND1, RARRES1, POTEF, FADS2, TMSB10, INTS6, MSMO1, CYP51A1, FDPS, PPDPF, IGFBP5,
P4HB, INSIG1, S100A9, ARIH1, RPS24, TCEA2, ELOVL5, POLD3, TUBA1B, GNB1, BPTF, MUC6, HSD17B12, HMGB1, STRN3, TUBB, RIMS2, S100A8, RPL34, ENAH, PLSCR2, RCOR1, RPL30, CD24, SERPINB4,
RTN3, GPC5, SQLE, RAB10, PDIA3, CYP1B1, NAALADL2, RPS20, FDFT1, NCAM2, TTC6, CHCHD2, IDI1, TBL1XR1, RHOB, TMEM123, EGR1, RPL27A, OLA1, TOB1, KDELR2, SERPINB3, SAMD4A, RPS12, HMGCR,
HSPD1, RPS6KA3, FOXP2, CDK14, RAB22A, MVD, TAOK1, LRP1B, CALM1, TMEM135, DNAH14, TMTC2, HOMER1, COX8A, FGB, GRHL1, IFI6, ATP5F1B, RPLP1, RPL12, UQCC1, DHCR7, MBD4, EIF5B, VDAC1
